# GSE101239 5 V 0 VALPROIC ACID MOUSE

Organism: Mus musculus
Source: Enrichr library RummaGEO DrugPerturbations 2025
Set type: genes differentially expressed after treatment with a drug or compound
Resource: https://rummageo.com/

Up-regulated or higher (602):
Nacad, Smim18, Arhgap29, Cbfa2t3, Rell2, Tbcb, Fam124a, Sema3a, Tubb3, Sfrp1, Meis3, Zfp462, Lpgat1, Thoc5, Arnt2, Gng3, Gars1, Exog, Cntn2, Smpd3, Wnt7b, St3gal1, Ccdc177, Zdhhc9, Herc3,
Unc13a, Abr, Erc1, Arfgef2, Kidins220, Ackr3, Baiap2, Celf2, Nell2, Pafah1b3, Slc17a7, Prickle1, Samd10, Wwc1, Gdi1, KIAA1217, Mpped1, Igsf9, Adcyap1, Sf3b2, Ppm1e, Vps53, Anapc2, Tecpr1, Trim46,
Efnb1, Mef2c, Kif26a, Smarca2, Cdh13, Fat3, Faxc, Exoc6, Drosha, Phc2, Mllt1, Unc5d, Fkbp5, Rasgrf1, Adamts3, Ntsr1, Kcnk10, Limch1, Spock1, Nefm, Rabgap1l, Plcxd3, Zfp804a, Lin28b, Dnmt1,
Gipr, Bag6, Idh1, Ncdn, Mtmr7, Scn3a, Tbcd, Parp1, Abcc8, Polr3k, Fam8a1, Epb41l3, Cdh7, Lsm14b, Tub, Dnm1, Fgf11, Gpx1, Gcg, Gpc2, Arhgap33, Frmd4a, Nsg2, Camk2n1, Kifap3,
Elavl3, Anapc5, Trim67, Celf3, Dbn1, Rnd3, Cdh6, Bcl11a, Magel2, Ank1, Mllt3, Pdzd4, Smarce1, Arhgap23, Ppp2r2b, Homer1, Chrnb2, Atp1a3, Gabra3, Zswim5, Camk1g, Abcb6, Hdac6, Thbs3, Msl1,
Smad2, Mpp2, Itpr1, Gas7, Narf, Ppp2r1a, Rpgr, Mmp17, Pou3f1, Rusc2, Podxl2, Scn1a, Klhl29, Gfod1, Igsf3, Epha5, Osbpl6, Nin, Fn1, Igf2bp3, Gpc4, Flrt2, Zfp467, Nefl, Zfp57,
Klc2, Glra2, Fhod3, Abtb3, Foxp4, Cyria, Dpysl3, Stmn2, Fst, Serinc2, Neurod2, Mprip, Pak1, Eef1g, Tuba1a, Prrg3, Slc8a2, Tmem121b, Ngfr, Rnf10, Pak3, Eml2, Ehmt2, Zbtb12, Tafa2,
Ntm, Fbxl19, Dpp3, Ldb2, Ina, Kcnh3, Grip1, KIAA0930, Nrxn3, Sema3f, St6gal2, Adcy1, Jpt1, Neto2, Zfp428, Grik3, Tbr1, Niban2, Rtl6, Fnip2, Kit, Sec31a, Gad2, Rps27a, Adgrl2,
Smarcb1, Nfil3, Pik3cd, Pou3f2, Sptbn2, Akt3, Chfr, Pkm, Natd1, St8sia2, Lig3, Dpysl5, Prkar1b, Neurod6, Shisa6, Usp9x, Kirrel3, Fam222a, Plagl1, Phf21b, Abracl, Rbm6, Hivep2, Elp3, Arvcf,
Tmem179, Kcnc2, Mvb12b, P3h3, Foxg1, Samd14, Ogdhl, Sestd1, Tnrc18, Cdc42ep3, Nav3, Arpp21, Hif3a, Ralgps1, Slco3a1, Ccbe1, Cacfd1, Serpini1, Ndrg1, Tfap2d, Tubb4a, Slitrk1, Kctd12, Tshz3, Prkaa2,
Wnt7a, Sbk1, Fsd1l, Adck2, Plcg1, Cabp1, Dhx57, Isyna1, Scube1, Tmsb10, Pcdh19, Acvr1b, Itsn1, Maged1, Lnx2, Clmp, Sox5, Syt5, Phf8, Trim35, Tenm2, Sla, Tmem178b, Mn1, Kcnh4,
Smarcc2, Eif4a1, B3gat1, Tnik, Dpy19l1, Rrp12, Lhx6, Cmip, Dhx30, Brinp2, Mapk10, Fcho1, Runx1t1, Aplp1, Jakmip1, Reep1, Tmem151b, Itprid1, Apbb2, Hyal2, Tmtc1, Lix1l, Got2, Enc1, Zbtb45,
Sorl1, Psmb6, Nf2, Rspo3, Zmiz2, Hmga1, Ankrd34a, Zfp512b, Asap1, Hs6st2, Tpgs2, Nfe2l3, Rab11fip4, Shtn1, Rprm, Trp53i11, Mark1, Hs3st4, Hsdl1, Shisa2, Oprl1, Plppr3, Gpr85, Stk32b, Ubap2,
Smarcd3, Tmtc4, Carmil3, Plppr1, Tiam2, Bdh1, Cdh8, Rufy3, Lsm11, Igfbp4, Elmod1, Zfp775, Ccnyl1, Chd3, Matcap1, Sort1, Nnat, Uba1, Asns, ZNF358, Rab3c, Cap1, Smap2, Cacnb3, Akap1,
Lrfn5, Wbp1, Dpf1, Ddb1, Uchl1, Meis2, Gpr161, Nipsnap1, Plxna2, Tmem229b, Dab2ip, Prkar2b, Rara, Nrip1, Dab1, Vwc2l, Hunk, Nfyb, Fdft1, Fgd5, Cdh11, Pacs2, Spire2, Sez6, Blcap,
Usp4, Ap1ar, Sema6c, Nab1, Nt5dc3, Zkscan2, Mtus2, Rtl5, Efna3, Satb2, Mpped2, Robo2, Tbc1d14, Cnst, Dync1i2, Slc29a4, Efnb2, Ncs1, Trappc4, Pnma8a, Ryr3, Nos1, Ube2ql1, Tcaf1, Foxp2,
Zfta, Nsg1, Rgs8, Atat1, Neurl4, Ptprk, Shisa7, Lmo7, Slc8a1, Robo1, Rgs16, Kcnv1, Crmp1, Tmem108, Ssbp3, Igf2bp1, Ptms, Ppfia2, Lmtk3, Pelp1, Slit3, Ssbp2, Boc, Phactr1, Pip5k1c,
Rangap1, Epha3, Ldb1, R3hdm4, LOC728392, Acvr1, Pkdcc, Pfkl, Shkbp1, Uggt1, Ypel1, Adam19, Tiam1, Camkk2, Srrm4, FTL, Pdgfc, Hnrnpm, Map1b, Dbndd1, Pbx2, St8sia1, Pja1, Dlg3, Ifngr2,
Agbl5, Kcnj3, Map2k6, D630045J12Rik, L1cam, Cyth2, Egln2, Lpl, Pcnx2, Zswim4, Camkv, Smarca4, Kcnq2, Npepps, Kcng1, Cnksr2, Lmo1, Mapk11, Cacnb1, Marchf4, Xkr4, Tmem131l, Slc6a17, Rnf24, Nbea,
Adamts7, Aff3, Myt1l, Dlx5, Kcnq3, Macrod2, Akna, Mapt, Nav2, Cyfip2, Gapdh, Dctn1, Mtcl1, Mtcl3, Tbc1d30, Crim1, Rnf123, Mgat5, Tkt, Csrp2, Agap3, Trp53bp1, Nono, Mif, Rai14,
Zfp618, Srgap1, Rasl10b, Ppp1r11, Pcdha12, Rrp7a, Plxna1, Pcdha10, Sanbr, Trpc4, Fbxl2, Nkain2, Usp5, Celf5, Bend5, Gba2, Htr2a, Gpr21, Plxna4, Vldlr, Znrf2, Tmem132a, Pbx1, Akap8, Sipa1l2,
Slc12a5, Nyap1, Gpr26, Tes, Cux1, Stxbp2, Tmem74b, Igfbp3, Cadm1, Pheta1, Atp5if1, Nrep, Nxph2, Kalrn, Nub1, Pcgf2, Khdrbs3, Chga, Dnaaf8, Sh3pxd2a, Dcx, B4galt2, Chst8, Tbc1d16, Vezt,
Lmo3, Tenm1, Mapre2, Gap43, Clip2, Gpat4, Meaf6, Cux2, Nkiras2, Psd, Csrnp3, Plk2, Scube3, Mtch1, Tmem150c, Dlgap4, Zfhx3, Rapgef5, Shank1, Nicn1, Nkx2-3, Raly, Ppp2r1b, Tcf20, Syt4,
Mta3, Slc18a2, Bcl11b, Slc6a15, Vax1, Atrnl1, Irf2bpl, Igf2bp2, Wdr6, Zfp316, Maf, Drp2, Rnf130, Inhba, Slc45a1, Fbf1, Add2, Large1, Khdrbs2, Jph4, Scrt1, Cdkn1c, Mfn2, Kazn, Fnbp1l,
Fezf2, Rhbdl3

Down-regulated or lower (680):
Axl, Chrna4, Gltp, Snx8, Tspan9, Prr5l, Fads2, Amz1, Appl2, Afap1l2, Epb41l2, Slc12a9, Tbc1d4, Plod1, Zfp36l1, Mmp15, Polg, Snx13, Mtss2, Rgs5, Rfx3, Hes5, Dpf3, Has2, Ldaf1,
Fgd6, Psat1, Col11a1, Adprhl1, Gramd1c, Cmtm4, Plekho2, Bcan, Nav1, C1ql1, Tspan7, Gpt2, P2rx7, Ezr, Pla2g3, Lyve1, Zfyve28, Prrt1, Ttyh2, Purb, Fkbp14, Hydin, Tspan4, Lama2, Tnf,
Ptch1, Meox1, Tob2, Mfhas1, Rtkn, Sstr1, Igdcc4, Egr1, Itgb1, Ndrg2, Nova1, Cemip2, Plod2, Myb, Clip4, Sox10, Vnn1, Atp1b2, Daam2, Pign, Cntnap1, Gpr37l1, Wipf1, Mfap4, Rab11fip2,
Myo1f, Snx30, Arap1, Add3, Gamt, Rassf3, Ppfibp1, Sox9, Mlec, Rfx4, Plcb3, Gpx7, Nid1, Adam17, Ctnna1, Akap13, Kcna2, Sgsh, Slc44a1, Crat, Maml2, Septin2, Spats2l, Lrrc8b, Clcn3,
Cyp20a1, Cdt1, Lamp1, Spata3, Asic1, Cadm3, Map2k1, Aqp4, Bhlhe40, Shroom1, Tecta, Phka1, Chst3, Antxr2, Gja1, Tacc2, Mfsd1, Shc1, Id3, Slc25a33, Mrgprf, Sfxn5, Gabra4, Cspg4, Slc6a11,
Gng12, Pf4, Glud1, Ube2l6, Pde1b, Cd14, Ypel2, Sapcd2, Pcsk6, Gjb6, Btbd17, Spry1, Slc25a18, Abcd3, Fa2h, Slc38a3, Spry2, Arhgap20, Plpp3, Itga7, Cav1, Col16a1, Fxyd6, KIAA0040, Dnah12,
Gramd2b, Cacna1c, Cybrd1, Tulp3, Ptx3, Sox13, Selenom, Ccdc6, Myorg, Casq2, Dock6, Tjp1, Smc5, Fut9, Bpgm, Spata13, Ednrb, Eepd1, Slc7a5, Crot, Cebpa, Tm7sf3, Chrdl1, Sema5b, Fgl2,
Jam2, Pacsin1, Fam181b, Rnf180, Minar2, Kcnj10, Elovl5, Adamts6, Zhx1, Gsap, Ppm1m, Nim1k, Baalc, Cebpd, Zfp641, Slc2a9, Ikbip, Bcl2l11, Prdm5, Dll3, Arsk, Slc27a1, Bche, Gfra1, Cbs,
Sash1, Sesn3, Tram2, Hdac9, Junb, Insig1, Thy1, Paqr8, Cav2, Cacng5, Chadl, Tpcn1, Marchf1, Fam13c, Dio2, Snta1, Tmem18, Abhd4, Ppard, Rsu1, Slc41a1, Socs3, Cxxc5, Lims1, Ssr3,
Sall3, Shc4, Olig1, C1ql3, Gpr153, Zfp474, Mmd2, Fermt2, Abtb2, Rnf152, Plec, Arsb, Galnt18, C1galt1, Nfkbiz, Adamts9, Mindy2, Dok7, Echdc2, Pias3, Ssu2, Dbx2, Grid1, Fnbp1, Slc40a1,
Eps8, Mtss1, N4bp2l1, Serpinh1, Snx3, Tjp2, Vamp1, Nr4a1, Cspg5, Mcm6, Zcchc24, Nherf1, Zfp367, Ccnl2, Tmbim6, Fads1, Emp1, Galnt16, Efhd2, Spry4, Zbtb20, Bgn, Serping1, Kcnd3, Fgfrl1,
Eya1, Chd1l, Coq8a, Plat, Tprn, Thrsp, Ca8, Ptn, Colgalt2, Tef, Mlc1, Lama4, Rcan3, Tbata, Sparcl1, Rps6ka4, Efs, Dennd1b, Tril, Igdcc3, Cryz, Gpm6b, Prpf39, Ccdc42, Ccdc80,
Ppp1r3c, Msn, Emx2, Fhl2, Slc1a2, Col4a1, Ephb3, Rbbp9, Itih3, Grm3, Pgbd5, Tfrc, Swap70, Zfp536, Itga4, S100a3, P4htm, S100a4, Olig2, Snx18, Inka2, Arhgef4, Prdx4, Cmtm3, Cald1,
Qpct, Slc26a1, Mylk2, Slc1a4, Fgfr1, Stard5, Tspan15, Myoc, Asrgl1, Atl2, Plekha6, Zhx2, Lrig1, Snx22, Maff, Dpy19l4, Slc16a10, Ugp2, Reep6, Cdh20, Pura, Rerg, Idi1, Adamts16, Cmtm6,
Akap7, Entpd1, Dtna, Crip2, Ccdc3, Cpeb1, Grk3, Etv5, Dhrs1, Rnpc3, Syt11, Mgll, Gatm, Lmcd1, Frmd8, Jag1, Pcdh20, Plxdc2, Ehd3, Slc29a1, Plekhh3, Gnai2, Septin4, Gmfg, Lamc1,
Ncam2, Tbc1d1, P2ry2, Eps15, Pald1, Erbin, Mfap3l, Pla2g7, Aldoc, Vegfa, Col9a2, S1pr1, Txndc5, Tnxb, Tonsl, Dgat2, Syn2, Igsf11, Kdm7a, Sox2, Nrbp2, Arap2, Zfp385b, Grk5, Lhfpl3,
Mcu, Fbxl7, Irf1, Fgr, Vxn, Ckb, Gldc, Gmnn, Hrk, Itga6, Pamr1, Stx17, Vamp4, H6pd, Tgm5, Tspan12, Rgs20, Rap1gap, Col27a1, Ier3, Dram2, Itih5, Hcn1, Osbpl5, Glrx,
Glce, Htra1, Vangl1, S1pr3, Shc2, Fkbp10, Cpe, Serpine2, Reep3, Pdgfra, Septin8, Rbfox3, Dgkb, Map6d1, Slc1a3, Calcrl, Luzp2, Cldn10, Pcgf5, Synpr, Tiparp, Gabrg1, Rasa3, Irak1, Scrg1,
Stat3, Klf2, Myl9, Plcd1, Cyp1b1, Sema5a, Spon1, Evi5, Lrrc43, CNTNAP5, Dmd, Nxt2, Tmcc3, Tgfb1i1, Slc25a36, Cc2d2a, Wscd1, Il6st, Evc, Gprc5b, Csrnp1, Ncan, Fos, Abca1, Tgfa,
Slc4a4, Frrs1l, Ltbp4, Lpcat1, Cdc42ep1, Hacd4, Fam20a, Med12l, Acsbg1, Smad9, Dapp1, Eci2, Slc6a1, Kbtbd11, Col4a2, Saal1, Slc25a15, Zbtb46, Tsc22d4, Dag1, Pygb, Pde8b, Mcur1, Etv4, Kcnc3,
Pxn, Fam187a, Dll4, Srpk3, Pllp, Slc6a6, Adam12, Cenpf, B4galt5, Ncald, Capn1, Ramp1, Tgfb2, Bmp2k, Adcyap1r1, Sirpa, Satb1, Lxn, Sema3c, Wasf3, E2f5, Neu4, Hr, Cyp7b1, Nxpe4,
Specc1, Decr2, Cpne9, Fam149a, Lfng, Lhfpl2, Fabp7, Gpd2, P4ha3, Arhgef26, Slc24a3, Ermp1, Obscn, Hsdl2, Tns3, Wdr1, Ppp1r15a, Foxo3, Ppic, S100b, Tead1, Smpd2, Mc5r, Lgi3, Ttyh1,
Rhbdf1, Ier2, Ntsr2, Tmem100, Gdf10, Ifit2, Slc43a3, Vwa8, Hepacam, Lamb1, Thsd7a, S100a16, Zfp36l2, Zdhhc23, Sh3bp4, Isoc1, Qki, Agt, Pde3a, Gusb, Calb2, Bard1, Xylt1, Hapln1, Znrf3,
Fbxo2, G0s2, Aldh7a1, Pnpla2, Dusp16, Zhx3, Prrx1, Gpam, Spred1, Lima1, Ankrd33b, Sox8, Ss18, Stxbp6, Ccnd1, Adam9, Pipox, Nfkb1, Mtmr10, Crybg3, Gna13, Iffo2, Pank1, Map3k1, S1pr2,
Mpp3, Arhgap31, Rnf122, Dap, Mfge8, Mertk, Egfr, Clcn5, Prkg1, Plac9, Il18, Tmem229a, Pgcka1, Nfic, Phgdh, Nedd1, Plbd2, Gfra2, Angptl4, Rftn2, Msi2, Dennd2a, Ripk1, Epha8, Prkcb,
Arhgef40, Myo6, Calcoco1, Nr3c1, Cavin3, Sphkap, Phyhipl, Kirrel1, Phkg1, Crlf1, Fbp1, Fmo1, Igsf10, Agpat3, Abhd12, Smoc1, Nptx2, Susd6, Tnfrsf19, Cnp, Mtnr1b, Tpm1, Hcrtr1, Sned1, Prdx5,
Cd9, Abcb9, Rnf43, Hopx, Nsmaf, Grn, Csdc2, Samd5, Prox1, Wscd2, Cdkn2c, Pcdh15, Lysmd2, Grik4, Zeb1, Pttg1ip, Shmt1, Matk, Pld2, Ppib, Kif7, Igfbp5, Klhl5, Dusp15, Pgghg,
Pdgfrb, Ddah1, Slc35b2, Mid1ip1, Adam23

Study: GSE101239
